Organism: Homo sapiens
Source: Harmonizome dataset CMAP Signatures of Differentially Expressed Genes for Small Molecules
Set type: small molecule perturbation
Association: gene-small molecule associations by differential expression of gene following small molecule perturbation
Measurement: gene expression by microarray

Increased expression (100):
- TTLL5 (tubulin tyrosine ligase like 5)
- ALPK3 (alpha kinase 3)
- SLC29A1 (solute carrier family 29 member 1 (Augustine blood group))
- ZNF573 (zinc finger protein 573)
- FAM53B (family with sequence similarity 53 member B)
- BBC3 (BCL2 binding component 3)
- MYL4 (myosin light chain 4)
- RABEP2 (rabaptin, RAB GTPase binding effector protein 2)
- NF1 (neurofibromin 1)
- ATP7A (ATPase copper transporting alpha)
- HIF1AN (hypoxia inducible factor 1 subunit alpha inhibitor)
- APOL2 (apolipoprotein L2)
- PAFAH1B1 (platelet activating factor acetylhydrolase 1b regulatory subunit 1)
- THRAP3 (thyroid hormone receptor associated protein 3)
- SIRT6 (sirtuin 6)
- CDC42BPA (CDC42 binding protein kinase alpha)
- FOXC1 (forkhead box C1)
- ALAD (aminolevulinate dehydratase)
- COL7A1 (collagen type VII alpha 1 chain)
- PIM2 (Pim-2 proto-oncogene, serine/threonine kinase)
- ZNF747 (zinc finger protein 747)
- MST1 (macrophage stimulating 1)
- PAX9 (paired box 9)
- LRRC23 (leucine rich repeat containing 23)
- SNHG20 (small nucleolar RNA host gene 20)
- OAS1 (2'-5'-oligoadenylate synthetase 1)
- RBMS2 (RNA binding motif single stranded interacting protein 2)
- RNF121 (ring finger protein 121)
- AKR1C2 (aldo-keto reductase family 1 member C2)
- GAS7 (growth arrest specific 7)
- ARL14 (ARF like GTPase 14)
- TNK2 (tyrosine kinase non receptor 2)
- SLC12A4 (solute carrier family 12 member 4)
- SERHL2 (serine hydrolase like 2)
- STK17A (serine/threonine kinase 17a)
- TDRD3 (tudor domain containing 3)
- HOXB6 (homeobox B6)
- SLC43A3 (solute carrier family 43 member 3)
- DHRS12 (dehydrogenase/reductase 12)
- MRTFA (myocardin related transcription factor A)
- CWF19L1 (CWF19 like cell cycle control factor 1)
- AGGF1 (angiogenic factor with G-patch and FHA domains 1)
- ASB1 (ankyrin repeat and SOCS box containing 1)
- MXRA8 (matrix remodeling associated 8)
- DTNA (dystrobrevin alpha)
- PATJ (PATJ crumbs cell polarity complex component)
- SNW1 (SNW domain containing 1)
- SIRT3 (sirtuin 3)
- MCTP1 (multiple C2 and transmembrane domain containing 1)
- PLSCR4 (phospholipid scramblase 4)
- NEDD4L (NEDD4 like E3 ubiquitin protein ligase)
- SMG6 (SMG6 nonsense mediated mRNA decay factor)
- FGFR1 (fibroblast growth factor receptor 1)
- MAPRE3 (microtubule associated protein RP/EB family member 3)
- TMEM80 (transmembrane protein 80)
- ZNF574 (zinc finger protein 574)
- INTS14 (integrator complex subunit 14)
- ARFRP1 (ARF related protein 1)
- ACAN (aggrecan)
- TAGLN3 (transgelin 3)
- HNRNPD (heterogeneous nuclear ribonucleoprotein D)
- SH2D4A (SH2 domain containing 4A)
- RAB2A (RAB2A, member RAS oncogene family)
- SETBP1 (SET binding protein 1)
- MFNG (MFNG O-fucosylpeptide 3-beta-N-acetylglucosaminyltransferase)
- SYT17 (synaptotagmin 17)
- CASP1 (caspase 1)
- ABI1 (abl interactor 1)
- ZNF76 (zinc finger protein 76)
- UBE2J1 (ubiquitin conjugating enzyme E2 J1)
- CLCN6 (Cl-/H+ antiporter 6)
- NUDT6 (nudix hydrolase 6)
- LAMC2 (laminin subunit gamma 2)
- TRAF2 (TNF receptor associated factor 2)
- ASTN2 (astrotactin 2)
- MAFF (MAF bZIP transcription factor F)
- LIG3 (DNA ligase 3)
- ROR1 (ROR family WNT receptor 1)
- GGA1 (golgi associated, gamma adaptin ear containing, ARF binding protein 1)
- FAS (Fas cell surface death receptor)
- PLIN2 (perilipin 2)
- LMF1 (lipase maturation factor 1)
- RELB (RELB proto-oncogene, NF-kB subunit)
- SLC22A4 (solute carrier family 22 member 4)
- PSD4 (pleckstrin and Sec7 domain containing 4)
- ARL4D (ARF like GTPase 4D)
- HDAC9 (histone deacetylase 9)
- SCARB2 (scavenger receptor class B member 2)
- CIB2 (calcium and integrin binding family member 2)
- SYMPK (symplekin scaffold protein)
- KRIT1 (KRIT1 ankyrin repeat containing)
- NALF1 (NALCN channel auxiliary factor 1)
- SIX1 (SIX homeobox 1)
- NXF2 (nuclear RNA export factor 2)
- SGSM3 (small G protein signaling modulator 3)
- SMPD1 (sphingomyelin phosphodiesterase 1)
- RNF216 (ring finger protein 216)
- FKBP8 (FKBP prolyl isomerase 8)
- IQSEC2 (IQ motif and Sec7 domain ArfGEF 2)
- NFKBIL1 (NFKB inhibitor like 1)

Decreased expression (96):
ADAM15, ALS2CL, ANKRD2, APH1B, ARHGAP10, ARRB2, ATXN8OS, AVEN, B3GNT3, BEX1, BFSP1, BICRA, BRIX1, BTN2A3P, CCNJ, CCRL2, CDH7, CHRNA6, CIDEC, CLDND1, CUZD1, CXCL3, DAGLA, DIO3, DNAL4,
DPF3, DUSP8, DYRK3, ELAVL2, ELOA2, ERMP1, EXO5, FAM186A, FER, FKBP10, GDAP2, GEMIN8, GNA13, GRPR, H2AC11, H3C2, HDAC11, IFT54, IL15RA, IL17RA, IL17RB, IL33, INSIG2, KCNK13, KIF3A,
KLHL36, LAMC3, LOC202181, LRCH1, MOCS3, MRAS, MYBPC3, MYO1F, MYRIP, NDP, PADI1, PCDHA9, PEX26, PGAP6, POLL, PRR4, PTPN13, PTPN14, RAB23, RAC3, RCBTB1, RND1, SCNN1B, SCUBE3, SH3GLB2,
SLC14A1, SLC68A1, SLC9A7, STBD1, TANC2, TAOK1, TAP1, TASP1, TBC1D19, THAP1, THOC6, TMC7, ULBP2, USP6NL, UTF1, VGF, WASF3, WDR76, ZNF124, ZNF286A, ZNF33B

Set: CP-944629-7502
